L-Eflornithine (monohydrochloride)_hTERT-HPNE
Homo sapiens, Harmonizome dataset Tahoe Therapeutics Tahoe 100M Perturbation Atlas

L-Eflornithine (monohydrochloride) perturbation in hTERT-HPNE cell line (Tahoe Therapeutics)

Set type: drug perturbation
Association: gene-drug perturbation associations by differential expression of gene following drug perturbation
Measurement: gene expression by RNA-seq

Increased expression (100):
INHBA VIM TM4SF1 SERPINE1 LOX SOD2 ARHGAP21 EEF1A1 CALR CALU HSPA5 INSIG1 COL8A1 VEGFA PPP1R15A PLOD2 ARL6IP1 MYH9 HERC4 DSCAM CANX MMP12 P4HB LDHA HSP90AB1
CSDE1 ZCCHC7 AKAP12 YTHDC1 PMAIP1 TTC3 PDE8A TMEM263 PDE4D NGLY1 OGA ZNF451 SYNCRIP UBC HUWE1 CLINT1 HMGB2 ATP13A3 CTNND1 SDC4 RAD21 SGIP1 H1-0 PDXDC1 RAB1A
CD44 SLC38A2 SIPA1L3 PDIA6 ATP1A4 FNDC3A TUBB UBAP2L CUL3 GBE1 NUP98 ABCA1 ENO2 DNER RAI1 APLP2 DUSP10 HELZ HLA-A PICALM ANKIB1 AP1G1 ARHGAP35 MMAB COL1A2
TBC1D23 VCL ADAM9 TRPC4 SUCO SEPTIN9 TMED10 EEF2 ADM MCL1 NR2F2 HOOK3 RPL3 HIVEP2 DIAPH1 TOP2A ANKRD36 COL6A2 SPAG9 PGK1 AXL ETS1 MINDY2 COG6 APOLD1

Decreased expression (100):
- NALF1 (NALCN channel auxiliary factor 1)
- PRKG1 (protein kinase cGMP-dependent 1)
- PAPPA (pappalysin 1)
- NDRG1 (N-myc downstream regulated 1)
- COL1A1 (collagen type I alpha 1 chain)
- ADAMTS12 (ADAM metallopeptidase with thrombospondin type 1 motif 12)
- GAPDH (glyceraldehyde-3-phosphate dehydrogenase)
- MT2A (metallothionein 2A)
- RPS6 (ribosomal protein S6)
- DCBLD2 (discoidin, CUB and LCCL domain containing 2)
- HSP90AA1 (heat shock protein 90 alpha family class A member 1)
- NAMPT (nicotinamide phosphoribosyltransferase)
- MYO10 (myosin X)
- FRMD4A (FERM domain containing 4A)
- GLIS3 (GLIS family zinc finger 3)
- EXT1 (exostosin glycosyltransferase 1)
- LOXL2 (lysyl oxidase like 2)
- TPT1 (tumor protein, translationally-controlled 1)
- RPL37A (ribosomal protein L37a)
- MAML2 (mastermind like transcriptional coactivator 2)
- TIMP1 (TIMP metallopeptidase inhibitor 1)
- RPL9 (ribosomal protein L9)
- RAI14 (retinoic acid induced 14)
- ZNF292 (zinc finger protein 292)
- HMGA2 (high mobility group AT-hook 2)
- RPS2 (ribosomal protein S2)
- GREM1 (gremlin 1, DAN family BMP antagonist)
- UACA (uveal autoantigen with coiled-coil domains and ankyrin repeats)
- IER3 (immediate early response 3)
- TGFBI (transforming growth factor beta induced)
- NAV1 (neuron navigator 1)
- RPL34 (ribosomal protein L34)
- RPL19 (ribosomal protein L19)
- FBN1 (fibrillin 1)
- HSP90B1 (heat shock protein 90 beta family member 1)
- ACTG1 (actin gamma 1)
- HIPK2 (homeodomain interacting protein kinase 2)
- CLMP (CXADR like cell adhesion molecule)
- RFX8 (regulatory factor X8)
- ELL2 (elongation factor for RNA polymerase II 2)
- LTBP1 (latent transforming growth factor beta binding protein 1)
- FOXP1 (forkhead box P1)
- UBE2D3 (ubiquitin conjugating enzyme E2 D3)
- RPS12 (ribosomal protein S12)
- RPL11 (ribosomal protein L11)
- TFPI (tissue factor pathway inhibitor)
- DPYD (dihydropyrimidine dehydrogenase)
- RPL26 (ribosomal protein L26)
- PRR16 (proline rich 16)
- RPL38 (ribosomal protein L38)
- CCDC102B (coiled-coil domain containing 102B)
- MAP4K5 (mitogen-activated protein kinase kinase kinase kinase 5)
- ITGA2 (integrin subunit alpha 2)
- RPS8 (ribosomal protein S8)
- PALM2AKAP2 (PALM2 and AKAP2 fusion)
- CDK6 (cyclin dependent kinase 6)
- PDE4B (phosphodiesterase 4B)
- CD59 (CD59 molecule (CD59 blood group))
- DLC1 (DLC1 Rho GTPase activating protein)
- RPL5 (ribosomal protein L5)
- MAP4 (microtubule associated protein 4)
- ITGA3 (integrin subunit alpha 3)
- SLIT2 (slit guidance ligand 2)
- SAMD3 (sterile alpha motif domain containing 3)
- CCND1 (cyclin D1)
- ERC2 (ELKS/RAB6-interacting/CAST family member 2)
- RPL17-C18orf32 (RPL17-C18orf32 readthrough)
- EPB41L2 (erythrocyte membrane protein band 4.1 like 2)
- JMJD1C (jumonji domain containing 1C)
- RPS16 (ribosomal protein S16)
- KMT2E (lysine methyltransferase 2E (inactive))
- LIMS1 (LIM zinc finger domain containing 1)
- KLF12 (KLF transcription factor 12)
- RPL35A (ribosomal protein L35a)
- PTK2 (protein tyrosine kinase 2)
- RPL10A (ribosomal protein L10a)
- CTNNB1 (catenin beta 1)
- CDH13 (cadherin 13)
- TRPS1 (transcriptional repressor GATA binding 1)
- ZFAND3 (zinc finger AN1-type containing 3)
- SNX9 (sorting nexin 9)
- GNG12 (G protein subunit gamma 12)
- PTPRG (protein tyrosine phosphatase receptor type G)
- ROBO2 (roundabout guidance receptor 2)
- DSTN (destrin, actin depolymerizing factor)
- TAOK3 (TAO kinase 3)
- KIAA1549L (KIAA1549 like)
- ZBTB20 (zinc finger and BTB domain containing 20)
- NFKBIZ (NFKB inhibitor zeta)
- PCDH7 (protocadherin 7)
- SEMA5A (semaphorin 5A)
- SMURF2 (SMAD specific E3 ubiquitin protein ligase 2)
- RPL30 (ribosomal protein L30)
- GRIK5 (glutamate ionotropic receptor kainate type subunit 5)
- STXBP5 (syntaxin binding protein 5)
- RPS29 (ribosomal protein S29)
- RPL7 (ribosomal protein L7)
- MTSS1 (MTSS I-BAR domain containing 1)
- ASPH (aspartate beta-hydroxylase)
- RPS23 (ribosomal protein S23)
